Organism: Homo sapiens
Source: Enrichr library LINCS L1000 Chem Pert Consensus Sigs
Set type: genes differentially expressed after treatment with a drug or compound
Resource: https://maayanlab.cloud/sigcom-lincs/#/Download

Up-regulated or higher (235):
GAB2, IFRD1, CHIC2, NNMT, CEBPG, NPC1, RELB, GFPT1, ADAMTS5, TCF12, PTX3, MYC, KDELR3, CCNI, NUPR1, DUSP5, INHBE, PID1, UGCG, CXCL2, EIF4EBP1, LIF, PYCR1, SLC1A5, FADS1,
MBNL2, TNFRSF10B, KLHL24, VEGFA, SCGB2A2, WIPI1, UFM1, MTHFD2, RAP2A, UPP1, FDPS, S100P, CYP51A1, CREB3L1, SLC38A1, MGLL, CALU, TFF1, NR1D2, GULP1, INSIG1, EIF2AK3, MAFF, ARHGAP29, HIVEP2,
PTPN12, INSR, NUP58, PCK2, SPAG9, PTGS2, LDLR, APOLD1, FNDC3A, ANKRD28, NFKBIA, TFPI2, KBTBD2, PMAIP1, CREB3L2, GOLT1B, MMP3, KLF9, AKT3, ADAMTS1, GEM, HMGCS1, ATXN1, PLAT, SEC31A,
XPOT, EIF1, JUND, HERPUD1, ARMCX3, ZHX2, INHBA, SLC12A2, MMP1, SQSTM1, DOCK9, SHMT2, SLC3A2, TRIB3, DNAJB9, GAREM1, TCEA1, MSMO1, INPP4B, STK24, BTG1, ACBD3, TSC22D3, CSGALNACT2, FKBP11,
ARHGEF2, SATB2, RGS16, COPA, ANKRD10, BHLHE40, GDF15, CBLB, KLF5, TBC1D15, EGR3, COL15A1, SLC7A1, MOCOS, FNDC3B, TMPRSS3, CEMIP, MICAL2, SQLE, AREG, XBP1, RIPK2, RSL24D1, SOX9, DAP,
GTPBP2, PPP1R15A, FOXJ3, MAN2A1, PHGDH, RABGGTB, PROM1, ALCAM, SEL1L, NT5E, CTH, CHAC1, RRAGD, CCL20, HSPA13, TNFAIP6, MET, DUSP4, CBS, ZFP36L1, ATP2B1, CLDN3, CXCL8, WAC, DRAM1,
LARP6, THBS2, PXDC1, HDGF, KCMF1, PEG10, ZBTB18, SLC1A4, RNMT, GREM1, TNIP1, IL6, EEF1D, KDM7A, ARF4, EPS8, KRAS, RCAN1, IL11, CD55, PER1, USP3, HBP1, POU2AF1, SPRY1,
VAT1, PFDN2, SIAH2, HMGA1, ATF4, EREG, GTF2IRD1, STAG2, SEC24D, FHL2, KLF6, SLC19A2, ATF3, FOXO3, BACH1, SLC7A5, SGCE, DDIT4, STC2, ASNS, CXCL3, SLC2A10, SLCO4A1, PSAT1, RRAGC,
CXCL1, TPBG, NOTCH2NLA, G0S2, EGR1, AGO2, SLC7A11, HK2, SPRY2, NCOA3, SLC38A2, TGFBI, TFF3, FST, RHOBTB3, DDIT3, HDAC9, ZNF451, PDE4DIP, DDX21, SCD, MYO1D, RALA, JCHAIN, ANKRD11,
MYO6, GRB10, GNE, NFIL3, NAV2, IER3, DHCR7, SLC39A14, STC1, CCNB1IP1

Down-regulated or lower (245):
ABCB6, ABCD3, ABCG2, ACAA1, ACOT7, ACP2, AKAP7, AKR1C1, AKR1C3, ALDH1A1, ALDH3A1, ALDH3A2, ALDH5A1, ALG6, ALOX5AP, ANOS1, ANPEP, ANXA4, APOL1, AQP3, ASF1A, ATP5PF, ATP6V0E2, B4GAT1, BAG3,
BST2, BTG2, C1QA, C1QB, CADM1, CAPZB, CBR1, CBR3, CCL4, CCL5, CDC25A, CDH1, CENPX, CES1, CES2, CETN2, CFAP20, CHCHD7, CHGB, CLU, COA3, COG7, COL4A5, COL4A6, COX16,
CRNKL1, CROT, CRYBG1, CSRP2, CSTA, CX3CR1, CXADR, CXCL13, CXCL14, DEFA4, DHFR, DNAJA1, DNAJB1, DNTTIP2, DTL, DYNLL1, ECHS1, EED, EIF1AY, EPHX2, FABP5, FASTKD3, FASTKD5, FDXR, FEN1,
FGFR3, G3BP1, GBP1, GIMAP4, GIMAP6, GINS1, GINS2, GINS3, GJA1, GRWD1, GYS1, GZMA, GZMB, GZMK, HBB, HMGN3, HOPX, HOXA10, HPGD, HSP90AA1, HSPA1A, HSPA8, HSPB1, HSPB8, HSPE1,
HSPH1, ID1, ID2, ID3, IGFBP2, INPP5F, JPT1, JUN, KDM5D, KIF20A, KLHL9, KRT13, KRT5, KRT6A, LAPTM4B, LCMT2, LCP2, LGALS3BP, LIG1, LYPD1, MAF, MAFB, MAN1C1, MARCKSL1, MAT2A,
MCM10, MCM5, MCOLN1, MEIS1, MLLT11, MRPL16, MRPL20, MS4A6A, MSL1, MSMB, MSRB1, MXRA7, MYCBP, NAAA, NAT1, NCAPD3, NDUFA8, NDUFAB1, NDUFB1, NEFH, NELL2, NETO2, NHERF1, NME1, NOP56,
NQO2, NR2F1, NTS, PAGE4, PCNA, PCYOX1L, PGAM1, PIR, POLR2L, POP1, POP4, POP5, PPP2R1B, PRF1, PRKACB, PRKAR2B, PSMB3, PSMD1, PSMD3, PTGER4, QDPR, RAB5IF, RAE1, RANBP6, RBM14,
RBP1, RFC5, RGS2, RHOB, RNF128, RPA1, RPA2, RPS4Y1, RRM2, S100A8, S100A9, SAMM50, SAXO6, SCPEP1, SELENOP, SELENOW, SESN1, SFPQ, SIVA1, SKP1, SKP2, SLC27A2, SLC2A5, SLC6A8, SNRNP25,
SNX10, SOD1, SORD, SPATA20, SPINK2, SPR, SRSF7, STMN1, SUOX, TARBP1, TARP, TCN1, TCTA, TIGAR, TIMM22, TIMM8B, TMEM14A, TNFSF10, TP53I3, TRA2B, TRIAP1, TRIM14, TRIM22, TRIM68, TRIP13,
TRMT5, TSPYL4, TUBA1A, TUBA4A, TUBB2A, TUBB3, TUBB4B, TUBB6, TXNDC9, TYMS, UBE2N, UCHL1, UMPS, UNC119B, UNG, VAMP8, VRK1, XCL1, ZNF544, ZWINT

Set: Niclosamide
